CPC019 MCF7 24H-BRD-A00420644-10.0
Homo sapiens, Enrichr library LINCS L1000 Chem Pert

Set type: genes differentially expressed after treatment with a drug or compound
Resource: https://clue.io/

Up-regulated or higher (104):
- AASS (aminoadipate-semialdehyde synthase)
- ABCA5 (ATP binding cassette subfamily A member 5)
- ABCA6 (ATP binding cassette subfamily A member 6)
- ABCF2 (ATP binding cassette subfamily F member 2)
- ACSBG1 (acyl-CoA synthetase bubblegum family member 1)
- ACTG1 (actin gamma 1)
- ADCYAP1 (adenylate cyclase activating polypeptide 1)
- ADRA2A (adrenoceptor alpha 2A)
- AKR1B1 (aldo-keto reductase family 1 member B)
- ALDH3A1 (aldehyde dehydrogenase 3 family member A1)
- ALDOB (aldolase, fructose-bisphosphate B)
- ALG12 (ALG12 alpha-1,6-mannosyltransferase)
- AMACR (alpha-methylacyl-CoA racemase)
- ANP32A (acidic nuclear phosphoprotein 32 family member A)
- AP1M2 (adaptor related protein complex 1 subunit mu 2)
- APBA1 (amyloid beta precursor protein binding family A member 1)
- APBB1 (amyloid beta precursor protein binding family B member 1)
- APEH (acylaminoacyl-peptide hydrolase)
- APOE (apolipoprotein E)
- AQP1 (aquaporin 1 (Colton blood group))
- ARID5B (AT-rich interaction domain 5B)
- ARIH1 (ariadne RBR E3 ubiquitin protein ligase 1)
- ARPC2 (actin related protein 2/3 complex subunit 2)
- ASB4 (ankyrin repeat and SOCS box containing 4)
- ASMTL (acetylserotonin O-methyltransferase like)
- ATP6V0E1 (ATPase H+ transporting V0 subunit e1)
- ATP6V1E1 (ATPase H+ transporting V1 subunit E1)
- BHLHE40 (basic helix-loop-helix family member e40)
- BMP10 (bone morphogenetic protein 10)
- BNC2 (basonuclin zinc finger protein 2)
- C11orf71 (chromosome 11 open reading frame 71)
- C1orf35 (chromosome 1 open reading frame 35)
- CACNG4 (calcium voltage-gated channel auxiliary subunit gamma 4)
- CACNG5 (calcium voltage-gated channel auxiliary subunit gamma 5)
- CAPG (capping actin protein, gelsolin like)
- CAPZA2 (capping actin protein of muscle Z-line subunit alpha 2)
- CAV2 (caveolin 2)
- CCKAR (cholecystokinin A receptor)
- CCR9 (C-C motif chemokine receptor 9)
- CD81 (CD81 molecule)
- CEP68 (centrosomal protein 68)
- CEP76 (centrosomal protein 76)
- CFH (complement factor H)
- CHPF2 (chondroitin polymerizing factor 2)
- CHRNA9 (cholinergic receptor nicotinic alpha 9 subunit)
- CLN3 (CLN3 lysosomal/endosomal transmembrane protein, battenin)
- CLU (clusterin)
- CRBN (cereblon)
- CYLD (CYLD lysine 63 deubiquitinase)
- CYP51A1 (cytochrome P450 family 51 subfamily A member 1)
- DDX18 (DEAD-box helicase 18)
- DDX31 (DEAD-box helicase 31)
- DERA (deoxyribose-phosphate aldolase)
- DKK3 (dickkopf Wnt signaling pathway inhibitor 3)
- DNAI2 (dynein axonemal intermediate chain 2)
- DPF2 (double PHD fingers 2)
- EDEM3 (ER degradation enhancing alpha-mannosidase like protein 3)
- EIF4E2 (eukaryotic translation initiation factor 4E family member 2)
- EIF5B (eukaryotic translation initiation factor 5B)
- ENDOU (endonuclease, poly(U) specific)
- ENSA (endosulfine alpha)
- EP300 (EP300 lysine acetyltransferase)
- EPOR (erythropoietin receptor)
- EPS15 (epidermal growth factor receptor pathway substrate 15)
- ERGIC3 (ERGIC and golgi 3)
- FAM149B1 (family with sequence similarity 149 member B1)
- FDFT1 (farnesyl-diphosphate farnesyltransferase 1)
- FGF5 (fibroblast growth factor 5)
- FOXC2 (forkhead box C2)
- GPR22 (G protein-coupled receptor 22)
- HEBP1 (heme binding protein 1)
- HEMK1 (HemK methyltransferase 1, mitochondrial release factors N(5)-glutamine)
- HNF4G (hepatocyte nuclear factor 4 gamma)
- HOMER2 (homer scaffold protein 2)
- HUS1 (HUS1 checkpoint clamp component)
- IL21R (interleukin 21 receptor)
- JPT2 (Jupiter microtubule associated homolog 2)
- LAMP5 (lysosome associated membrane protein 5)
- LMO4 (LIM domain only 4)
- LOXL1 (lysyl oxidase like 1)
- MIA2 (MIA SH3 domain ER export factor 2)
- NALF1 (NALCN channel auxiliary factor 1)
- NPR2 (natriuretic peptide receptor 2)
- PAX4 (paired box 4)
- PLCE1 (phospholipase C epsilon 1)
- PLEKHH3 (pleckstrin homology, MyTH4 and FERM domain containing H3)
- PPARG (peroxisome proliferator activated receptor gamma)
- PRCP (prolylcarboxypeptidase)
- PROS1 (protein S)
- PTK2B (protein tyrosine kinase 2 beta)
- RAC2 (Rac family small GTPase 2)
- REEP5 (receptor accessory protein 5)
- SH3BP5 (SH3 domain binding protein 5)
- SLC14A2 (solute carrier family 14 member 2)
- SLC27A3 (solute carrier family 27 member 3)
- SMC1A (structural maintenance of chromosomes 1A)
- SYNGR3 (synaptogyrin 3)
- TIPARP (TCDD inducible poly(ADP-ribose) polymerase)
- UBQLN2 (ubiquilin 2)
- ZNF839 (zinc finger protein 839)
- ZNF84 (zinc finger protein 84)
- ZNF93 (zinc finger protein 93)
- ZNRF4 (zinc and ring finger 4)
- ZRSR2 (zinc finger CCCH-type, RNA binding motif and serine/arginine rich 2)

Down-regulated or lower (60):
- ADAM5 (ADAM metallopeptidase domain 5 (pseudogene))
- ADI1 (acireductone dioxygenase 1)
- ALPK3 (alpha kinase 3)
- ANKRD2 (ankyrin repeat domain 2)
- APPBP2 (amyloid beta precursor protein binding protein 2)
- ARHGAP33 (Rho GTPase activating protein 33)
- ARHGEF40 (Rho guanine nucleotide exchange factor 40)
- ASB1 (ankyrin repeat and SOCS box containing 1)
- ASCL1 (achaete-scute family bHLH transcription factor 1)
- ATF7IP (activating transcription factor 7 interacting protein)
- ATP2A3 (ATPase sarcoplasmic/endoplasmic reticulum Ca2+ transporting 3)
- ATP6V1D (ATPase H+ transporting V1 subunit D)
- ATP9A (ATPase phospholipid transporting 9A)
- BCAP29 (B cell receptor associated protein 29)
- BMAL1 (basic helix-loop-helix ARNT like 1)
- C6orf47 (chromosome 6 open reading frame 47)
- CALR (calreticulin)
- CCT3 (chaperonin containing TCP1 subunit 3)
- CD47 (CD47 molecule)
- CDC16 (cell division cycle 16)
- CENPC (centromere protein C)
- CHD3 (chromodomain helicase DNA binding protein 3)
- CLEC5A (C-type lectin domain containing 5A)
- COL4A6 (collagen type IV alpha 6 chain)
- COPS8 (COP9 signalosome subunit 8)
- DAXX (death domain associated protein)
- DDX19A (DEAD-box helicase 19A)
- DDX27 (DEAD-box helicase 27)
- DEGS1 (delta 4-desaturase, sphingolipid 1)
- DOT1L (DOT1 like histone lysine methyltransferase)
- DSP (desmoplakin)
- DUSP7 (dual specificity phosphatase 7)
- EBP (EBP cholestenol delta-isomerase)
- EED (embryonic ectoderm development)
- EFCAB14 (EF-hand calcium binding domain 14)
- EIF5A (eukaryotic translation initiation factor 5A)
- EML3 (EMAP like 3)
- EXOC2 (exocyst complex component 2)
- FBRS (fibrosin)
- FLJ11292
- FOLH1 (folate hydrolase 1)
- FOXN1 (forkhead box N1)
- GABBR1 (gamma-aminobutyric acid type B receptor subunit 1)
- GAR1 (GAR1 ribonucleoprotein)
- GFI1B (growth factor independent 1B transcriptional repressor)
- GPATCH3 (G-patch domain containing 3)
- GUCY1A2 (guanylate cyclase 1 soluble subunit alpha 2)
- KPLCE (KPRP N-terminal and LCE C-terminal like protein)
- LIN7A (lin-7 cell polarity scaffold A)
- LINC01558 (long intergenic non-protein coding RNA 1558)
- LSR (lipolysis stimulated lipoprotein receptor)
- MNAT1 (MNAT1 component of CDK activating kinase)
- NUCB2 (nucleobindin 2)
- OXCT1 (3-oxoacid CoA-transferase 1)
- PSMB10 (proteasome 20S subunit beta 10)
- RETREG2 (reticulophagy regulator family member 2)
- STAT5B (signal transducer and activator of transcription 5B)
- TFDP1 (transcription factor Dp-1)
- TIMM17B (translocase of inner mitochondrial membrane 17B)
- WIPF2 (WAS/WASL interacting protein family member 2)
